# BRD-A11678676_-666_ASC_24.0_h_10.0_um

Organism: Homo sapiens
Source: Harmonizome dataset LINCS L1000 CMAP Signatures of Differentially Expressed Genes for Small Molecules
Set type: small molecule perturbation
Association: gene-small molecule associations by differential expression of gene following small molecule perturbation
Measurement: gene expression by L1000 assay

Increased expression (57):
1060P11.3, ACKR3, ANKRD10, C1orf115, C3, CBR3, CEBPA, CERS6, CHI3L1, CLU, COL11A1, COMP, CTSF, DEPP1, ELOVL6, FADS1, FTH1, GABRE, GHR, GOLGA8A, GOLGA8B, HMGCS1, HOXA5, HSD11B1, HSD17B11,
IL1R1, INSR, IRS2, LCN2, MAST2, MCOLN1, MMD, MTUS1, MXRA5, NAMPT, PEG3, PEX11A, PLA2G2A, PLXNC1, PRKAR2B, PTPRE, RARRES1, RARRES2, SELL, SFRP4, SLC46A3, SPON1, STAB1, THBS4, TM4SF4,
TM7SF2, TMEM97, TMT1A, TOR1A, WBP1L, XIST, ZFAND5

Decreased expression (53):
- SLC2A1 (solute carrier family 2 member 1)
- CD24 (CD24 molecule)
- PFKP (phosphofructokinase, platelet)
- DDX21 (DExD-box helicase 21)
- ASNS (asparagine synthetase (glutamine-hydrolyzing))
- LTF (lactotransferrin)
- COL3A1 (collagen type III alpha 1 chain)
- NEFL (neurofilament light chain)
- AK1 (adenylate kinase 1)
- RPS4Y1 (ribosomal protein S4 Y-linked 1)
- STC2 (stanniocalcin 2)
- TMEM243 (transmembrane protein 243)
- PSAT1 (phosphoserine aminotransferase 1)
- EPRS1 (glutamyl-prolyl-tRNA synthetase 1)
- HES1 (hes family bHLH transcription factor 1)
- OAT (ornithine aminotransferase)
- LOX (lysyl oxidase)
- EIF4EBP1 (eukaryotic translation initiation factor 4E binding protein 1)
- BIRC5 (baculoviral IAP repeat containing 5)
- KDM5D (lysine demethylase 5D)
- TOP2A (DNA topoisomerase II alpha)
- KDELR3 (KDEL endoplasmic reticulum protein retention receptor 3)
- ME1 (malic enzyme 1)
- PSPH (phosphoserine phosphatase)
- PKM (pyruvate kinase M1/2)
- PGK1 (phosphoglycerate kinase 1)
- CDK7 (cyclin dependent kinase 7)
- SMS (spermine synthase)
- PFN2 (profilin 2)
- P4HA2 (prolyl 4-hydroxylase subunit alpha 2)
- SEPTIN9 (septin 9)
- CDC20 (cell division cycle 20)
- TM4SF1 (transmembrane 4 L six family member 1)
- RFC2 (replication factor C subunit 2)
- FOLR1 (folate receptor alpha)
- PGAM1 (phosphoglycerate mutase 1)
- PHLDA1 (pleckstrin homology like domain family A member 1)
- MTHFD2 (methylenetetrahydrofolate dehydrogenase (NADP+ dependent) 2, methenyltetrahydrofolate cyclohydrolase)
- ODC1 (ornithine decarboxylase 1)
- ENO1 (enolase 1)
- CKAP4 (cytoskeleton associated protein 4)
- JCHAIN (joining chain of multimeric IgA and IgM)
- ARHGEF10 (Rho guanine nucleotide exchange factor 10)
- DDX3Y (DEAD-box helicase 3 Y-linked)
- CSE1L (chromosome segregation 1 like)
- UBE2C (ubiquitin conjugating enzyme E2 C)
- ENO2 (enolase 2)
- EIF1AY (eukaryotic translation initiation factor 1A Y-linked)
- PHGDH (phosphoglycerate dehydrogenase)
- FABP5 (fatty acid binding protein 5)
- PYCR1 (pyrroline-5-carboxylate reductase 1)
- TGFBI (transforming growth factor beta induced)
- SCGB2A1 (secretoglobin family 2A member 1)
